# LJP006 BT20 3H-alvocidib-0.37

Organism: Homo sapiens
Source: Enrichr library LINCS L1000 Chem Pert
Set type: genes differentially expressed after treatment with a drug or compound
Resource: https://clue.io/

Up-regulated or higher (33):
- ALCAM (activated leukocyte cell adhesion molecule)
- CD9 (CD9 molecule)
- COL1A1 (collagen type I alpha 1 chain)
- COL1A2 (collagen type I alpha 2 chain)
- COL3A1 (collagen type III alpha 1 chain)
- COL4A1 (collagen type IV alpha 1 chain)
- COL4A2 (collagen type IV alpha 2 chain)
- COL5A1 (collagen type V alpha 1 chain)
- COL6A1 (collagen type VI alpha 1 chain)
- FBN2 (fibrillin 2)
- G0S2 (G0/G1 switch 2)
- GULP1 (GULP PTB domain containing engulfment adaptor 1)
- HLA-B (major histocompatibility complex, class I, B)
- HLA-DQA1 (major histocompatibility complex, class II, DQ alpha 1)
- HPGD (15-hydroxyprostaglandin dehydrogenase)
- IGFBP2 (insulin like growth factor binding protein 2)
- IGFBP3 (insulin like growth factor binding protein 3)
- LEF1 (lymphoid enhancer binding factor 1)
- LTF (lactotransferrin)
- MMP7 (matrix metallopeptidase 7)
- MSN (moesin)
- NREP (neuronal regeneration related protein)
- PDAP1 (PDGFA associated protein 1)
- PTN (pleiotrophin)
- RFTN1 (raftlin, lipid raft linker 1)
- TCF4 (transcription factor 4)
- TCL1A (TCL1 family AKT coactivator A)
- TMEM158 (transmembrane protein 158)
- TMEM45A (transmembrane protein 45A)
- TNS1 (tensin 1)
- TPM2 (tropomyosin 2)
- VCAN (versican)
- VIM (vimentin)

Down-regulated or lower (62):
NET1, NFKBIA, EGR2, IER2, ZFP36L2, CEBPD, NR4A2, PHLDA1, EFNA1, MYC, CXCR4, POLR1C, JUN, BAMBI, CADM1, RBM15, ZBTB10, GDF15, CBR3, MAT2A, NR4A3, NQO1, MAFF, CHL1, SOX9,
SRSF7, NUP98, AKR1B10, NRIP1, PIR, CCNL1, GATA2, GATA3, GADD45B, HEY1, JUNB, KCNE4, ZFP36, DUSP5, IER5, ATF3, PER2, CDKN1B, SCAF8, DNAJB1, ID1, DLX2, YTHDF1, KLF4, NFE2L2,
GABPB1, DUSP4, JMJD6, TFAP2A, EGR3, ARID4B, WEE1, ISG20L2, KYNU, TOB1, SIK1, IER3
